Organism: Homo sapiens
Source: Harmonizome dataset LINCS L1000 CMAP Signatures of Differentially Expressed Genes for Small Molecules
Set type: small molecule perturbation
Association: gene-small molecule associations by differential expression of gene following small molecule perturbation
Measurement: gene expression by L1000 assay

Increased expression (37):
- VCAN (versican)
- FBN2 (fibrillin 2)
- SPRR3 (small proline rich protein 3)
- DSP (desmoplakin)
- SH3BP4 (SH3 domain binding protein 4)
- CARMIL1 (capping protein regulator and myosin 1 linker 1)
- 1060P11.3
- AGT (angiotensinogen)
- SPRR1A (small proline rich protein 1A)
- TPD52 (tumor protein D52)
- FABP4 (fatty acid binding protein 4)
- CRELD2 (CRELD disulfide isomerase 2)
- CKAP4 (cytoskeleton associated protein 4)
- IRX5 (iroquois homeobox 5)
- MYO1B (myosin IB)
- G0S2 (G0/G1 switch 2)
- SLC43A3 (solute carrier family 43 member 3)
- APBB2 (amyloid beta precursor protein binding family B member 2)
- POSTN (periostin)
- NR2F6 (nuclear receptor subfamily 2 group F member 6)
- EPN2 (epsin 2)
- THBS2 (thrombospondin 2)
- AEBP1 (AE binding protein 1)
- CELF2 (CUGBP Elav-like family member 2)
- CPA3 (carboxypeptidase A3)
- IL1RAP (interleukin 1 receptor accessory protein)
- THBS4 (thrombospondin 4)
- CORO1A (coronin 1A)
- STK10 (serine/threonine kinase 10)
- COQ8A (coenzyme Q8A)
- RBP1 (retinol binding protein 1)
- CPD (carboxypeptidase D)
- CTSK (cathepsin K)
- IGFBP4 (insulin like growth factor binding protein 4)
- BCHE (butyrylcholinesterase)
- THBD (thrombomodulin)
- CERS6 (ceramide synthase 6)

Decreased expression (54):
- SELENBP1 (selenium binding protein 1)
- CBR3 (carbonyl reductase 3)
- DENND2D (DENN domain containing 2D)
- ERBB2 (erb-b2 receptor tyrosine kinase 2)
- NTRK2 (neurotrophic receptor tyrosine kinase 2)
- BBOX1 (gamma-butyrobetaine hydroxylase 1)
- AKR7A3 (aldo-keto reductase family 7 member A3)
- IGF2BP3 (insulin like growth factor 2 mRNA binding protein 3)
- IGFBP5 (insulin like growth factor binding protein 5)
- ZBTB20 (zinc finger and BTB domain containing 20)
- AKR7A2 (aldo-keto reductase family 7 member A2)
- CRABP1 (cellular retinoic acid binding protein 1)
- PTN (pleiotrophin)
- NR2F2 (nuclear receptor subfamily 2 group F member 2)
- AKR1B1 (aldo-keto reductase family 1 member B)
- OLFM4 (olfactomedin 4)
- DDX10 (DEAD-box helicase 10)
- TRDV3 (T cell receptor delta variable 3)
- SYNE2 (spectrin repeat containing nuclear envelope protein 2)
- EDN3 (endothelin 3)
- CLIC5 (CLIC family member 5)
- ADIRF (adipogenesis regulatory factor)
- TGFBI (transforming growth factor beta induced)
- TACC1 (transforming acidic coiled-coil containing protein 1)
- TGFBR3 (transforming growth factor beta receptor 3)
- ACOX2 (acyl-CoA oxidase 2)
- AQP3 (aquaporin 3 (Gill blood group))
- TRD (T cell receptor delta locus)
- ID3 (inhibitor of DNA binding 3)
- GRB7 (growth factor receptor bound protein 7)
- MME (membrane metalloendopeptidase)
- VCAM1 (vascular cell adhesion molecule 1)
- PCBP2 (poly(rC) binding protein 2)
- SLC27A2 (solute carrier family 27 member 2)
- MSLN (mesothelin)
- CXCL12 (C-X-C motif chemokine ligand 12)
- FXYD2 (FXYD domain containing ion transport regulator 2)
- G6PD (glucose-6-phosphate dehydrogenase)
- SLC5A3 (solute carrier family 5 member 3)
- NDP (norrin cystine knot growth factor NDP)
- PLAGL1 (PLAG1 like zinc finger 1)
- SLC17A3 (solute carrier family 17 member 3)
- DAB2 (DAB adaptor protein 2)
- SLC6A8 (solute carrier family 6 member 8)
- WT1 (WT1 transcription factor)
- EXOSC4 (exosome component 4)
- GSN (gelsolin)
- TRIM29 (tripartite motif containing 29)
- BHLHE41 (basic helix-loop-helix family member e41)
- TSC22D1 (TSC22 domain family member 1)
- RARRES1 (retinoic acid receptor responder 1)
- STK17A (serine/threonine kinase 17a)
- TOX (thymocyte selection associated high mobility group box)
- S100P (S100 calcium binding protein P)

Gene list: BRD-K16189898_CHIR-99021_MCF10A_3_h_0.04_um
